BRD-A61825514_-666_HCC515_6.0_h_10.0_um
Homo sapiens, Harmonizome dataset LINCS L1000 CMAP Signatures of Differentially Expressed Genes for Small Molecules

Set type: small molecule perturbation
Association: gene-small molecule associations by differential expression of gene following small molecule perturbation
Measurement: gene expression by L1000 assay

Increased expression (91):
1060P11.3, ADM, ADORA2B, AK4, ALDH1A2, ALDOC, BHLHE40, BNIP3, BNIP3L, CD69, CDK2AP1, CKB, COXFA4L2, CRYAB, CTSZ, DDIT4, DDX41, DENND5A, DNAJB2, DUSP2, EGLN1, EGLN3, EIF1AY, ENO2, FABP7,
FADS2, FAM162A, FAM30A, FOSL2, GYS1, HILPDA, HK2, IFITM1, IFITM2, IGFBP3, IMPA2, INSIG2, KDM3A, KIF5C, LOX, MAFF, MAGEA3, MAGEA6, MXI1, NDRG1, NFE2, NFIL3, NMU, NOTCH1, NRN1,
NXN, P4HA1, PDHX, PDLIM2, PECAM1, PGK1, PLAGL1, PLEKHB1, PLTP, PTGS1, RBKS, RNMT, RORA, RPL39L, RRAGD, S100A14, SCGB2A2, SERTAD2, SLC16A1, SLC25A4, SLC2A1, SLC2A3, SLC4A4, SLC6A8, SLCO4A1,
SMYD3, SPAG4, SPINK2, STC2, TBC1D9B, TCF4, TGM2, TLCD3A, TMEM45A, TMEM47, TNFSF4, TPM1, TPM2, VAPA, VEGFA, VGLL4

Decreased expression (40):
ADD3, AKR1C1, AKR1C2, ALDOB, ANXA1, ANXA2, ARHGDIA, CCN1, CD24, CXCL2, CYP1B1, DKK1, EPCAM, EPS8, FOSB, GALNT3, GSDMB, HSPA1A, ID1, IGF1R, IGF2BP3, IGFBP7, IRS1, KIF14, KYNU,
MGP, NPY1R, NR2F2, PCDH9, PHLDA1, PLK1, PPP3CA, RFX5, SERPINA1, SRRM2, SRSF7, TFPI2, TIPARP, TPBG, UCP2
